Organism: Homo sapiens
Source: ChEA3 benchmark signatures
Content: genes that go up after a single transcription factor is knocked out, knocked down or overexpressed (GEO study)

Genes (301):
AASS ABLIM1 ACOX2 ACSL5 ADAMTS6 ADGRE5 ADGRF5 ADORA2B ADRB2 AGPS AIM2 AKAP12 AKR1B1 ALDH2 ANTXR2 ANXA1 APCDD1L ARHGAP18 ARHGDIB ARMCX1 ARSJ ASPH ATP10D AXL BCAR3
BCAT1 BCHE BDNF BTG3 CA13 CACNA2D4 CALB2 CAPG CAV1 CAVIN1 CAVIN3 CCBE1 CCDST CCN1 CCN2 CCN3 CCNA1 CCND2 CD163L1 CD274 CDA CDC42EP3 CDCP1 CHRNB1 CHST2
CLEC2B CLGN CLIP4 CLMP CNN3 COL13A1 COL4A1 COL4A2 COL5A1 COX7B2 CPS1 CPVL CT83 CTH CTSC CXCL1 CXCL3 CXCL8 CYBRD1 DDX60 DNAJB6 DPYD DUSP5 DUSP6 ECM1
ECSCR EMP1 EMP3 ENO2 EPHA2 EPHX4 EREG ETS1 ETV1 ETV4 ETV5 EVA1A EVI2A EVI2B EXT1 F2RL1 F3 F8 FAM171A1 FGF13 FGF5 FHL2 FHOD3 FLRT2 FOSL1
FOXQ1 FSTL1 FXYD5 G0S2 GADD45A GAS6 GBP1 GEM GFPT2 GJA1 GLIPR1 GLRB GLRX GLYR1 GNA15 GNE GNG11 GPAT2 GPC6 GPR158 GPX1 GSDME GSTA4 GSTP1 GSTT2
GUCY1B1 HAS2 HEG1 HERC5 HRH1 HSD17B11 HSPA13 HYI ICAM2 IFI16 IFI44 IFIT1 IFIT3 IGDCC4 IGF2BP2 IGF2BP3 IGFBP7 IGFBPL1 IL11 IL13RA2 IL1B IL1RAPL1 IL32 IL6 IL7
IL7R INPP1 ITPRIP KCTD14 KCTD4 KHDRBS3 KRTAP2-3 LAMB3 LAPTM5 LDHB LHFPL6 LIF LIMCH1 LINC00472 LINC00973 LINC01139 LIPG LIX1L LONRF3 LOX LPXN LRRC34 LY96 LYN MAFF
MAMDC2 MAP1B MARCHF4 MCTP1 MDFIC MIR100HG MPP1 MSN MSRB3 MT1E MXRA7 MYL9 NAGS NALF1 NAP1L5 NAV3 NEXN NIBAN1 NINJ2 NNMT NOG NT5E OPTN OSBPL3 PALM2AKAP2
PDGFC PDP1 PELI2 PEX6 PHLDA1 PHYHD1 PLA2G4A PLAAT1 PLAC8 PLAG1 PLAT PLAU PLAUR PLPP4 PLS3 PMAIP1 PNMA8A POPDC3 PRKAA2 PROCR PROS1 PRTFDC1 PSAT1 PSMB8 PSMB9
PTPN14 PTPRM PTX3 PXK PYGL RAB34 RAB38 RAC2 RANGRF RGS2 RNF182 S100A2 SAMD9 SAT2 SCG5 SDHAF3 SELENOM SERPINB2 SERPINE1 SFTA1P SGK1 SH2B3 SLAIN1 SLC16A7 SLC2A14
SLC2A3 SLC35G2 SLC43A3 SLCO1B3 SLFN12 SMARCA1 SNAI2 SNAPC1 SOX9 SPARC SPOCK1 SPRY2 SRGN SRPX STAC STEAP1 STEAP2 STRIP2 SUSD5 TCEAL9 TFCP2 TFPI TGFB1I1 TGFBI TGFBR2
TIMP1 TM4SF1 TMEM158 TMEM200B TMEM45A TMEM71 TNC TRBC1 TUT4 UCN2 UGT8 VEGFC VIM WLS XAGE1B XIRP2 ZBTB18 ZEB1 ZFP82 ZNF426 ZNF468 ZNF532 ZNF600 ZNF655 ZNF717
ZNF788P

Experiment: ESR1 KD HUMAN GSE27473 CREEDSID GENE 480 UP
